Organism: Homo sapiens
Source: Harmonizome dataset NIBR DRUG-seq U2OS MoA Box Gene Expression Profiles
Set type: drug perturbation
Association: gene-drug perturbation associations by differential expression of gene following drug perturbation
Measurement: gene expression by RNA-seq

Increased expression (56):
MYL2, FAU, UBC, RPL18A, RPS15, RPL37A, ROMO1, C19orf33, CRYAB, RPLP2, RPL38, ATP6V0B, RPS27, MT1E, COX8A, RPS3, MLF2, PSMB6, KISS1, NDUFA11, GSTP1, PSMB3, MVP, RPS14, SSR4,
FUOM, MYDGF, TAF7L, RPL28, MYL12B, RPS29, S100A2, RPL35A, CMTM6, COX6B1, DNPH1, BLVRB, UBA52, RPLP1, ATOX1, C12orf57, IFITM3, NDUFB10, RPL15, TGM2, UQCR11, MZT2B, HMGA1, PAIP2, RPS5,
S100A6, TMEM258, TRAP1, RPP21, SNX21, MFGE8

Decreased expression (36):
- NFKBIA (NFKB inhibitor alpha)
- POTEF (POTE ankyrin domain family member F)
- ERH (ERH mRNA splicing and mitosis factor)
- PKM (pyruvate kinase M1/2)
- ZNF740 (zinc finger protein 740)
- HNRNPD (heterogeneous nuclear ribonucleoprotein D)
- MCM3 (minichromosome maintenance complex component 3)
- KPNB1 (karyopherin subunit beta 1)
- DNMT1 (DNA methyltransferase 1)
- PPM1G (protein phosphatase, Mg2+/Mn2+ dependent 1G)
- MYL6 (myosin light chain 6)
- VPS8 (VPS8 subunit of CORVET complex)
- GNL3 (G protein nucleolar 3)
- RAN (RAN, member RAS oncogene family)
- NEFL (neurofilament light chain)
- RPL4 (ribosomal protein L4)
- DHRS7B (dehydrogenase/reductase 7B)
- POLR1A (RNA polymerase I subunit A)
- ATP6V0C (ATPase H+ transporting V0 subunit c)
- RBPJ (recombination signal binding protein for immunoglobulin kappa J region)
- ERBIN (erbb2 interacting protein)
- ANXA5 (annexin A5)
- HNRNPA2B1 (heterogeneous nuclear ribonucleoprotein A2/B1)
- PGK1 (phosphoglycerate kinase 1)
- INTS4 (integrator complex subunit 4)
- DHRS2 (dehydrogenase/reductase 2)
- HSPA1A (heat shock protein family A (Hsp70) member 1A)
- HNRNPAB (heterogeneous nuclear ribonucleoprotein A/B)
- XPO1 (exportin 1)
- ESYT1 (extended synaptotagmin 1)
- SPTLC1 (serine palmitoyltransferase long chain base subunit 1)
- FEN1 (flap structure-specific endonuclease 1)
- RBM17 (RNA binding motif protein 17)
- LAMTOR5 (late endosomal/lysosomal adaptor, MAPK and MTOR activator 5)
- MAGEA1 (MAGE family member A1)
- BTG3 (BTG anti-proliferation factor 3)

Set: BF-59-OR93_10uM
Dose=10uM, Liothyronine, Thyroid hormone receptor alpha agonist;Hormone replacement agent targeting THRA, THRB (Novartis, 5920)
Link: https://pubchem.ncbi.nlm.nih.gov/compound/5920
